Organism: Homo sapiens
Source: Enrichr library LINCS L1000 Chem Pert
Set type: genes differentially expressed after treatment with a drug or compound
Resource: https://clue.io/

Up-regulated or higher (29):
PMP22, WASHC3, CCND1, NR0B1, PTK2B, EIF4B, CRY2, DYNC1LI2, CRTC3, DTL, TCP11L1, BCL10, APEX1, TANC2, SMYD3, IL6ST, CDHR1, ADH5, IL22RA1, PRPH, AAK1, TALDO1, NR0B2, NOS3, NOSIP,
ADAM28, CEP72, RARB, CDH3

Down-regulated or lower (12):
- ADRB2 (adrenoceptor beta 2)
- ANKRD12 (ankyrin repeat domain 12)
- ANXA11 (annexin A11)
- ARHGAP25 (Rho GTPase activating protein 25)
- ASIC2 (acid sensing ion channel subunit 2)
- ATG12 (autophagy related 12)
- GAPDH (glyceraldehyde-3-phosphate dehydrogenase)
- LPGAT1 (lysophosphatidylglycerol acyltransferase 1)
- P4HTM (prolyl 4-hydroxylase, transmembrane)
- PRKCI (protein kinase C iota)
- RIMS2 (regulating synaptic membrane exocytosis 2)
- SLC38A6 (solute carrier family 38 member 6)

Set: CPC013 PC3 6H-BRD-U44700465-10.0
